BRD-K03070790
Homo sapiens, Harmonizome dataset LINCS L1000 CMAP Chemical Perturbation Consensus Signatures

Set type: small molecule perturbation
Association: gene-small molecule associations by differential expression of gene following small molecule perturbation
Measurement: gene expression by L1000 assay

Increased expression (202):
ZNF410, OTUD3, PRKAB2, H2BC12, ACSL4, PSEN1, RBM25, CDK1, FOXN2, MMP3, PTTG1, HSPA2, CLINT1, RB1CC1, KPNA2, CUL3, ATG2B, TBK1, ENY2, G3BP1, ARL6IP1, SNX19, ARID4A, ARMC9, HELZ,
INPP5B, KLHL29, AGO3, ACBD3, MORC3, CUL5, PRCC, DAZL, CNIH4, AREL1, GMNN, BCOR, IL1RAP, ELOC, ZBTB11, CSE1L, DEPDC1, MMP1, YTHDF3, ATG14, ATP5ME, SENP5, FBXO5, TOPORS, PEF1,
RNF10, UBE2D1, HS3ST3A1, ATP6V1C1, ZCCHC14, SLIRP, NID1, CYP4A11, GOLGA8H, ATG4B, SIM1, IMPA1, CNGB3, SUSD6, GSK3B, NHS, SIRT1, MAPK1IP1L, WASL, SPP2, UBE2W, SYNJ1, CNIH1, GCH1, FBXO34,
UBXN2B, SCPEP1, ANKRD12, WAPL, ZNF211, TFAM, PPP4R2, CYP3A7, CDKN3, RAF1, DUOX2, RAD21, TRIM23, ZNF335, SAR1B, RAB2A, ZNF223, COIL, DCAF4, USPL1, ASPM, OTUD4, TMEM39B, TDG, RANBP17,
CLK4, SNX16, COPS3, ATP6V1B2, CLEC1B, UTP3, SIKE1, ICE1, NMU, DICER1, SIGLEC1, VPS13A, RPRD2, RBL2, SHOC2, ARMCX1, PHGDH, CSN3, MBIP, DNAJB4, GPR17, IL13RA2, PITPNB, ROBO1, NXF1,
REG1B, PLEKHF2, MED13, EMC3, RCOR1, IFI44, RLIG1, LTN1, CNOT6, HIF1A, PRUNE1, MACO1, COL4A4, GAPVD1, FAM193B, MMRN1, IFNGR1, ACTR10, ATP10D, COL4A3, MTHFD2, RBM4B, COX6C, CPEB3, TMED5,
AMMECR1, GTF2B, COXFA4, RSRP1, ZNF345, CHORDC1, COX17, ZNF468, LIPG, INTS6, ZNF263, ATP6AP2, RORA, KCNE4, DNMT3B, PEPD, CYP7B1, AP1G1, CENPA, METTL4, FLRT3, PTBP2, CDK7, HMMR, NKRF,
EIF4E2, RACGAP1, REST, GGH, RNF44, CLCNKB, PSMG2, TNFRSF10D, SEC24A, OPN1SW, LARP4, DLK1, C1orf50, EIF4A2, ASNS, MARK3, RNF19B, FBXO21, DDX41, ZNF318, CSRNP2, ITSN2, FAF2, WARS1, SUMO1,
IFI44L, TRPV5

Decreased expression (322):
RFC2, TWF2, GPR161, PDE1B, ROM1, PYCR3, AMDHD2, PPARG, RIPOR1, ZNF91, MAK, LRRC23, TBC1D22A, PDLIM1, HES1, GSDMD, TAPBPL, PCDHA5, ALX3, PLA2G7, PDE9A, CCDC134, HEMK1, CCDC85B, ADGRG1,
PLEKHA6, ZKSCAN1, OPLAH, SECTM1, TRIM16, NOS3, DIO3, METRN, CFAP298, DYNC2I1, DENND5B, SRR, NAGLU, CORO2A, MR1, OGFOD2, ADGRE5, PARN, PRR7, MPI, KDELR3, GPRC5B, PDIA2, EPB41L1, SHANK1,
C6orf47, PAQR4, CD1B, TNS4, AGBL2, TAF6L, AP4M1, DNAJC22, LHX1, ALDH3B1, CCS, CAPN2, ABCG2, GAST, ERAP2, TMEM121, SMAD6, TMC6, MYO5C, CLXN, SLC25A13, MELTF, SLC29A1, LTBR, PACSIN3,
CCN6, GPR162, PKP3, MUS81, ARL4C, NT5C, LPCAT3, XYLB, NHERF4, ZBBX, EIPR1, NMT2, NAAA, EYA2, GALK1, LRFN3, UPK1B, IL18BP, SFMBT1, CDH22, BCAR3, ZC4H2, EFNB3, INSRR, STYXL1,
CHRNB1, HDAC11, VILL, IFT140, TLE5, NAA80, EVX1, LGI2, MUTYH, LEP, FGF6, PARP3, ABHD11, ANKRD26, POM121, LIAS, BAG1, MIPEP, HYI, AGK, PRKCG, GAS2L1, DNAJC17, DNAAF8, UNC5B,
PCBP4, ESPN, RRP7A, CSTPP1, BATF, SCNN1B, POLR1E, FAM107A, POF1B, KCTD17, CLCN2, DTNB, EGFL7, CABP2, HAAO, CLMN, ADAMTSL2, CASP6, KNOP1, ZNF629, LMX1B, CTSZ, FBXL8, TUBGCP4, TIMM50,
LINC01260, JAG2, PICK1, FARSA, ARFIP2, C3orf18, ALKBH4, PCDHA3, PIGO, SLC50A1, PFKP, PRRX2, BARX1, THEM6, STX10, TRMT2A, NUDT18, PACS2, SACK1E, HOOK2, CAMKMT, C10orf95, IGFALS, BSPRY, CDK2AP1,
UBXN7, IFT38, KRT17, A4GALT, CASP8, PLCH2, SNCAIP, ZNF324B, ACADS, TCF3, RRP1, ZNF7, EFEMP2, ZNF219, SIX5, KCNIP2, CCDC170, RIN1, KCNJ6, POMC, COPS6, SPEG, TLCD3A, NDUFAF3, PRELID3A,
FEZ2, SORD, CTSS, HGH1, GNAT1, USP5, BPHL, SEPTIN9, KCNA4, THOP1, SLC6A7, SPEF1, DHTKD1, ANXA11, CT62, SHARPIN, ZNF652, CAMK1D, PAX6, DNPH1, TSC22D1, MSMB, CRACDL, XRCC1, TSR3,
RAI14, GJC2, PDX1, CPLX2, PPP1R1A, SLC19A1, WDR13, CROCC, MEGF8, TMPRSS5, LETM1, PGGHG, LIG3, ACR, NLRX1, TOE1, GINS4, TBX2, SINHCAF, CFLAR, RAB29, AARSD1, PAFAH1B3, UBE2G2, KCNQ4,
VIPR2, DENND4C, SLC6A4, FANCE, TYRO3, PDE3B, CYB561, HMOX2, CRIP1, S100A4, RNF126, GOLGA2, CFAP45, LFNG, HIP1, KLC2, IGF2-AS, DGLUCY, TMEM62, IL9R, S100A3, ALOX15, FBXL6, ZNF768, ZNF428,
ENTREP3, NDUFS2, ADGRL1, NOS1, ELAC1, RBPJL, SLC14A2, RAB40C, NIP7, LAMA5, GNB1L, TMEM161A, PLCE1, ACTR3B, FKBP2, CD177, GABRD, GUCA1B, SLC12A4, KRT83, JMJD7, NUBPL, OR7E14P, SIRAL2, SIT1,
PRMT7, GCNT3, TFF1, REXO4, CFAP46, TMEM53, POMT2, IL17RC, MATN4, BHLHE41, COQ4, NBR2, ZNF576, TRIOBP, FER, GHSR, AAAS, CHPF2, RSL1D1, IVD, PRSS22, NFKBIE
